Organism: Homo sapiens
Source: Harmonizome dataset LINCS L1000 CMAP Signatures of Differentially Expressed Genes for Small Molecules
Set type: small molecule perturbation
Association: gene-small molecule associations by differential expression of gene following small molecule perturbation
Measurement: gene expression by L1000 assay

Increased expression (26):
- 1060P11.3
- ATP2A3 (ATPase sarcoplasmic/endoplasmic reticulum Ca2+ transporting 3)
- CALR (calreticulin)
- CEBPA (CCAAT enhancer binding protein alpha)
- CFI (complement factor I)
- CHMP6 (charged multivesicular body protein 6)
- EEF1A2 (eukaryotic translation elongation factor 1 alpha 2)
- FAS (Fas cell surface death receptor)
- FASN (fatty acid synthase)
- FUCA1 (alpha-L-fucosidase 1)
- GLS (glutaminase)
- GNAS (GNAS complex locus)
- GUCY1A1 (guanylate cyclase 1 soluble subunit alpha 1)
- HSPA2 (heat shock protein family A (Hsp70) member 2)
- ID2 (inhibitor of DNA binding 2)
- INSIG1 (insulin induced gene 1)
- ITPR3 (inositol 1,4,5-trisphosphate receptor type 3)
- LOC100505650
- MYH10 (myosin heavy chain 10)
- PON3 (paraoxonase 3)
- PTGS1 (prostaglandin-endoperoxide synthase 1)
- RETREG1 (reticulophagy regulator 1)
- RHOBTB1 (Rho related BTB domain containing 1)
- SPINT2 (serine peptidase inhibitor, Kunitz type 2)
- WFDC2 (WAP four-disulfide core domain 2)
- XIST (X inactive specific transcript)

Decreased expression (35):
BTG1, THBD, TMEM45A, FEZ1, PTGS2, CFD, FSTL1, MYH11, FN1, CCN2, GPM6B, TMSB15A, SFRP1, IL7R, TPBG, MAFF, KLF9, KYNU, TMEM47, QKI, LPL, NGRN, EMP1, FOXD1, CCL4,
PLCB1, ADRB2, TUBB2A, XCL1, ALDH1A3, UGCG, CCL5, TUBA1A, SRGN, SMAD3

Gene set: BRD-K79404599_enzastaurin_MDAMB231_3_h_3.33_um
